ABL1.CSF1R.DDR1.KIT.NTRK1.PDGFRA.PDGFRB.RET LJP001 BT20 6H:BRD-K92723993-066-12-8:0.4
Homo sapiens, KEA3, L1000FWD kinase drug targets library

Content: genes that change under drugs that target the kinase (L1000)

Genes (425):
ABHD17A, ACAA1, ACACB, ACAT1, ACAT2, ACKR3, ACOT7, ACSL3, ACTA2, ACVR1, ADAMTS5, ADD3, ADGRL3, ADH1B, AEBP1, AGAP1, AIM2, AIMP2, AKR1C1, AKR1C2, ALDH3A2, ALDOB, ALOX5AP, AMFR, ANKRD10,
ANKRD12, ANXA1, ANXA9, APOH, ARMCX1, ASAP2, ASPN, ATF3, ATP5MC3, ATP6V0B, ATP6V0E1, ATP6V1D, BAALC, BASP1, BID, BTN3A2, CA12, CA2, CALR, CAMK2N1, CCDC86, CD34, CD36, CD4, CD44,
CD55, CD79A, CD93, CDC27, CDK19, CDKN1A, CDKN1B, CENPU, CFD, CHI3L2, CHST2, CILP, CKAP4, CLCN3, CLDN4, CNN1, COG5, COL10A1, COL11A1, COL14A1, COL18A1, COL2A1, COL3A1, COL4A1, COL4A2,
COL8A2, COMP, COPS8, COX7B, CPE, CPNE1, CRIP1, CRISP3, CTSH, CXCL12, CXCL13, CYBA, CYCS, CYP1B1, CYP4B1, DAAM1, DACT1, DAPK1, DAZAP2, DCXR, DDX17, DDX3Y, DENND2B, DHCR24, DHRS2,
DIO2, DKK3, DNAJB4, DNAJC6, DOK5, DPP4, DPYSL2, DSP, DUSP9, EAPP, EBAG9, EDNRB, EEF2, EHBP1, EIF1AX, EIF3A, EIF4G1, EIF4H, EIF5, EIF5A, ELF1, ENO2, ENPP1, ENPP2, EPB41L4B,
EZH2, EZR, F12, FABP1, FABP4, FAM171A1, FAM30A, FAM3C, FASN, FBXO21, FHL1, FKBP11, FKBP5, FOLR1, FOSB, FOSL1, G0S2, G3BP1, G3BP2, GAL, GALNT7, GAS1, GBP1, GCA, GFOD1,
GFUS, GGA1, GGH, GJA1, GLO1, GLYR1, GOT1, GPR137B, GPRC5A, GPX2, GPX3, GREM1, GRIA2, GSTA4, GSTM3, GUCY1B1, GUSBP11, H2BC12, HACD2, HAT1, HIP1, HLA-B, HLA-C, HLA-DOB, HLA-DQA1,
HLA-G, HNRNPD, HOPX, HPGD, HPGDS, HS3ST1, HSP90AA1, IARS2, ID1, IFI44, IFRD2, IGHD, IGHM, IGKC, IGKV1-5, IGKV4-1, IGLJ3, IGLV1-40, IGLV2-23, IL2RB, IL7R, INHBA, IRF8, ISYNA1, ITGBL1,
KCNN2, KCTD12, KDM7A, KHSRP, KLF9, KLRK1, KRT1, KRT10, KRT19, KRT6A, KRT6B, KYNU, LMO3, LMO4, LPCAT1, LRIG1, LSM5, LSM7, LSR, LTBP2, LTF, LXN, LY75, LYPD1, LYPD3,
LYZ, MAGEA3, MAGEA6, MAOA, MAP1LC3B, MAP3K5, MAP7, MBNL1, MBOAT7, MDK, ME1, MED24, MEOX1, MEX3D, MFAP5, MFHAS1, MGP, MKNK1, MMP14, MMP7, MPO, MPPED2, MRE11, MREG, MSLN,
MSX1, MT1E, MT1F, MT1G, MT1H, MT1HL1, MT1X, MT2A, MTA1, MTCL1, MTF2, MTFR1, MYH11, MYO10, MYO5C, MYO6, MZB1, NAAA, NAMPT, NANS, NCAM1, NES, NET1, NFAT5, NKTR,
NPTX2, NQO1, NR4A2, NSDHL, NTRK2, NUAK1, NUP93, NUTF2, OAT, OPHN1, OSBPL10, OSBPL8, OTUB1, P4HB, PACSIN3, PAPOLA, PCLAF, PDCD4, PDGFRL, PEA15, PEG10, PERP, PEX11A, PHYH, PI3,
PIK3CA, PIK3IP1, PIP4K2C, PIR, PKP1, PLEKHB2, PLIN2, PLLP, PLN, PNMA2, PODXL, POLE2, POLR2K, POU2AF1, PPL, PPP1R3C, PPP6C, PRELP, PRF1, PRNP, PSCA, PSD3, PSENEN, PSMB8, PSMD3,
PSPH, PTCH1, PTGIS, PTMA, RAD23B, RAI14, RASA4, RBP4, RBPMS, RCN3, RECK, RFTN1, RHOH, RNF167, ROBO1, RPL31, RPS27L, RUBCNL, SCD, SCD5, SCEL, SEL1L3, SELENOP, SEMA4C, SEPTIN9,
SERPINB2, SERPINB4, SERPINB5, SERPINE2, SETBP1, SETD5, SFN, SFRP1, SFRP4, SFTPB, SGCE, SGK1, SH3BP5, SH3TC1, SHB, SLC16A5, SLC19A2, SLC1A3, SLC25A16, SLC35E3, SLC39A4, SLC7A6, SLCO3A1, SLN, SLPI,
SOD2, SPINK1, SPON2, SPRR1B, SRRM2, STAP1, STX1A, SUB1, SULF1, SULT1A1, TCF3, TCL1A, TDO2, TFDP1, THBS1, THBS2, TM4SF1, TMEM158, TMX4, TNFRSF17, TNFSF10, TNS1, TOB1, TPM4, TPPP3,
TPST1, TRIB2, TSC22D3, TSNAX, TSPAN12, TSPYL5, TTN, TUBA1A, TUBB, TUBB2A, TUSC3, UBFD1, UCP2, VEGFA, VTCN1, WNT5A, WWP1, XPNPEP1, XPO7, ZBTB10, ZFPM2, ZNF146, ZNF217, ZNF331, ZNF395
